Gene list: CPC019 HA1E 6H-BRD-K30849099-10.0
Species: Homo sapiens
Database: Enrichr library LINCS L1000 Chem Pert
Set type: genes differentially expressed after treatment with a drug or compound
Resource: https://clue.io/

Up-regulated or higher (35):
- CSF2RA (colony stimulating factor 2 receptor subunit alpha)
- NCAPD2 (non-SMC condensin I complex subunit D2)
- TAX1BP1 (Tax1 binding protein 1)
- ZNF862 (zinc finger protein 862)
- AGL (amylo-alpha-1,6-glucosidase and 4-alpha-glucanotransferase)
- PRDM16 (PR/SET domain 16)
- EEF1D (eukaryotic translation elongation factor 1 delta)
- C1orf35 (chromosome 1 open reading frame 35)
- CLDN15 (claudin 15)
- EI24 (EI24 autophagy associated transmembrane protein)
- ABCG1 (ATP binding cassette subfamily G member 1)
- EPOR (erythropoietin receptor)
- DLEC1 (DLEC1 cilia and flagella associated protein)
- CPN2 (carboxypeptidase N subunit 2)
- ZNF83 (zinc finger protein 83)
- ATP9A (ATPase phospholipid transporting 9A)
- DMWD (DM1 locus, WD repeat containing)
- FAM174B (family with sequence similarity 174 member B)
- NR0B1 (nuclear receptor subfamily 0 group B member 1)
- TSKU (tsukushi, small leucine rich proteoglycan)
- EPHA3 (EPH receptor A3)
- CALM1 (calmodulin 1)
- CYB5B (cytochrome b5 type B)
- ATXN10 (ataxin 10)
- CYP51A1 (cytochrome P450 family 51 subfamily A member 1)
- FFAR2 (free fatty acid receptor 2)
- C5 (complement C5)
- HTRA1 (HtrA serine peptidase 1)
- ITGB3 (integrin subunit beta 3)
- TMEM109 (transmembrane protein 109)
- NR0B2 (nuclear receptor subfamily 0 group B member 2)
- RNH1 (ribonuclease/angiogenin inhibitor 1)
- BMP10 (bone morphogenetic protein 10)
- GABRA3 (gamma-aminobutyric acid type A receptor subunit alpha3)
- ACKR1 (atypical chemokine receptor 1 (Duffy blood group))

Down-regulated or lower (65):
- PPIB (peptidylprolyl isomerase B)
- ID4 (inhibitor of DNA binding 4)
- CNOT8 (CCR4-NOT transcription complex subunit 8)
- EPS8L1 (EPS8 signaling adaptor L1)
- ADGRB1 (adhesion G protein-coupled receptor B1)
- PPID (peptidylprolyl isomerase D)
- ZNF10 (zinc finger protein 10)
- HEMK1 (HemK methyltransferase 1, mitochondrial release factors N(5)-glutamine)
- AFF1 (ALF transcription elongation factor 1)
- NRIP3 (nuclear receptor interacting protein 3)
- ITGA2 (integrin subunit alpha 2)
- ATXN1 (ataxin 1)
- AKR7A3 (aldo-keto reductase family 7 member A3)
- COL2A1 (collagen type II alpha 1 chain)
- AKT3 (AKT serine/threonine kinase 3)
- RABEPK (Rab9 effector protein with kelch motifs)
- TMEM267 (transmembrane protein 267)
- CDK16 (cyclin dependent kinase 16)
- IDH2 (isocitrate dehydrogenase (NADP(+)) 2)
- DENND1C (DENN domain containing 1C)
- PTPN13 (protein tyrosine phosphatase non-receptor type 13)
- NPR2 (natriuretic peptide receptor 2)
- ACSBG1 (acyl-CoA synthetase bubblegum family member 1)
- CD55 (CD55 molecule (Cromer blood group))
- HADHA (hydroxyacyl-CoA dehydrogenase trifunctional multienzyme complex subunit alpha)
- H4C4 (H4 clustered histone 4)
- LBP (lipopolysaccharide binding protein)
- CMPK1 (cytidine/uridine monophosphate kinase 1)
- CPNE3 (copine 3)
- ATP6V0E1 (ATPase H+ transporting V0 subunit e1)
- PLXND1 (plexin D1)
- CEP85 (centrosomal protein 85)
- TRAM2 (translocation associated membrane protein 2)
- XBP1 (X-box binding protein 1)
- CCNC (cyclin C)
- CDV3 (CDV3 homolog)
- KEAP1 (kelch like ECH associated protein 1)
- GOLPH3 (golgi phosphoprotein 3)
- ATP6V0E2 (ATPase H+ transporting V0 subunit e2)
- IFRD1 (interferon related developmental regulator 1)
- IQCH (IQ motif containing H)
- ATXN10 (ataxin 10)
- CHML (CHM like Rab escort protein)
- PVR (PVR cell adhesion molecule)
- ZNF232 (zinc finger protein 232)
- GALE (UDP-galactose-4-epimerase)
- ANGPT2 (angiopoietin 2)
- STUM (stum, mechanosensory transduction mediator homolog)
- NFIB (nuclear factor I B)
- DTNA (dystrobrevin alpha)
- AGRN (agrin)
- ZFAND5 (zinc finger AN1-type containing 5)
- BAHD1 (bromo adjacent homology domain containing 1)
- CCHCR1 (coiled-coil alpha-helical rod protein 1)
- IDH1 (isocitrate dehydrogenase (NADP(+)) 1)
- SMYD3 (SET and MYND domain containing 3)
- AMZ2 (archaelysin family metallopeptidase 2)
- LINC00472 (long independently transcribed non-coding RNA 472)
- NRIP2 (nuclear receptor interacting protein 2)
- DOP1A (DOP1 leucine zipper like protein A)
- CRB1 (crumbs cell polarity complex component 1)
- CHRD (chordin)
- TP53BP1 (tumor protein p53 binding protein 1)
- PPIC (peptidylprolyl isomerase C)
- LILRA6 (leukocyte immunoglobulin like receptor A6)
